Naproxen-134 mg/kg in Corn Oil-Rat-Kidney-3d
Rattus norvegicus, Enrichr library DrugMatrix

Set type: genes differentially expressed in rat or human cells and tissues after a compound
Resource: https://ntp.niehs.nih.gov/drugmatrix/

Up-regulated or higher (278):
Nupr1, Ephx2, Fat1, Fst, Cxcl10, Sertad1, Ccr5, Eif3h, C1qb, Mtch2, LOC494529, Hsd17b10, Rpl39, Rwdd4, Sult1a1, Ccl6, Osgin1, Nap1l1, Hdip1, Atf3, Snn, Gpx3, Il1b, Pnrc1, Chd1l,
Dlc1, Ccl2, Anxa1, Papss2, Fos, Rnf19a, Nrbp2, Hnrnpk, Carhsp1, Clk4, Psme1, Tmem252, Retsat, Sptbn1, Cstb, Zfp36l2, Ppp2cb, Esam, Cdc50b, Upp1, Upb1, Nob1, Jak3, Ppp1cb, Rps6,
Ren, Acadl, Slc45a3, Rps8, Vmp1, Depp1, Eif5, Cpt1a, Mfn1, Cnot10, Tyrobp, LOC103690178, Gucy1b2, Oas1k, S100a9, Hspa8, Zfp36l1, Tgoln2, Rbm3, Txnip, Fcgr3a, Gadd45a, Prodh1, Sorbs1, Snx5,
Popdc2, Rpl35a, Ctsh, C1qc, Rraga, Cib1, Rpl23, Churc1, Rps15, Cd14, Nop53, Cox7b, Luc7l2, Ndufb7, Tmlhe, Cnn3, Ndel1, Tacr1, Timm8a1, Akr1b1, RT1-Da, Fuca1, Retreg1, Cebpd, Wbp1l,
Nlgn2, Ednrb, Emc3, Ldhal1, Zfp36, Glod5, Pnpla2, Pex5, Haao, Rarres2, Wdr1, Cr1l, Psmb3, Clcnka, Ftcd, Pbld1, Ddi2, Nr1h4, F2r, Tnip1, Son, Hadh, Epcam, Lsm14a, Cpeb4,
Jun, Tns1, Rps17, Ankrd13c, Chmp6, Decr1, Tmem176a, Fgl2, Per1, Cxcl1, RGD1561181, Slc25a25, Rps3a, Jam2, Ctss, Acaa2, Rheb, S100a4, Acsl4, Amfr, Eps8, Vegfa, Dis3l, Trak1, C1qa,
Dab2ip, Rpl32, Nap1l4, Vps51, Lcn2, Farsb, Pla1a, Cmbl, Guk1, Atp2b1, Cd40, Eef1b2, Rpl10, Pck1, Ran, Trpm7, Ahcy, Tsc22d1, Psmb4, Fkbp5, Pts, Rab11fip5, Taldo1, Ddit4l, Lmbrd1,
Igfbp5, Nprl2, Sae1, Ppp1r1b, Rpl13a, Use1, Ptcd3, Gdf15, Ctsl, Psmc2, Zeb1, Lgals8, Rab17, Hacl1, Ifrd1, Nat8f3, Abt1, Derl1, Ostf1, Clec4a3, Dcn, Nfe2l2, Rps10, Adamts1, Rbm39,
Gem, Zfp746, Rin2, Crb3, Capg, Irf2bpl, Spp1, Btg2, Ccn2, Sod2, Trap1, Rgs2, C2cd5, Gda, Rfc1, Ldha, Ubl3, Slc39a13, Tmub1, Spcs3, Sik1, Fam180a, Ipmk, Slc2a1, Atp1b1,
Atp5f1c, Macrod1, Gnmt, Mrps35, Diaph1, Uqcrc2, Aldh6a1, Tmem82, Pyroxd2, Klf6, Immt, Rps20, Cyp2e1, Lrp2, Vnn1, Vim, Srsf5, Adh1c, Tmem50a, Plat, Araf, Mtmr11, Bdh2, Kctd1, Herpud1,
Lyz2, Mgp, Acaa1b, Sult1c2a, Cisd1, Acy1, Csde1, Glul, Usp2, Mtarc2, Dpp4, Rapgef5, Cp, Gbe1, St3gal6, Rps7-ps20, Pecr, Cd74, Fth1, Serping1, Stat3, Tbca, Ehhadh, Etnk1, Mtss1,
Atp6v0b, Pnrc2, Slc6a18

Down-regulated or lower (322):
Slc22a1 Fbln5 Gsta2 Mrps24 Lamp1 Ninj1 Cxxc5 Slc29a3 Dram2 Rnasek Rpl6 Tollip Eln Tagln Rnf5 Klk1b3 Pfdn1 Yipf1 Bri3 Grhpr Dph3 Tmem183a Rnf10 Egf Atp5f1a
LOC302085 Nptxr Nit1 Cxcl12 Prxl2b Amacr Fxyd2 Tmbim6 Pgap6 Ndufb5 S100a16 Tubb5 Dapk1 Cmc1 Camk2n1 Mdh2 Rhoc Dgkg Fads1 Papss1 Tst Calml4 Cbx6 Gatm Slc22a5
Ppp2r1b Timm21 Podxl Sostdc1 Coa5 Sdhd Tpm4 Spp2 Tceal9 Fuom Crym Cyb5b Raly Arf4 Pklr Fbp1 Acta2 Mbd3 Hsbp1 Selenof Kcna2 Ctsd Gstp1 Fhl2 Fbxw5
Mrpl16 Gsta3 Glmp Pgk1 Psph Canx Cul3 Prc1 Smad5 P4hb Slc16a1 Dusp2 Stmn1 Kifc1 Bpnt1 Lamtor1 Akr1a1 Hrg Enpep Dhtkd1 Maf1 Hand1 Pllp Atp5mc3 Atp5mc2
Adi1 Pdk2 Trir Pah Bola3 Mmp2 Sephs2 Apcs LOC690109 Crtap Sod1 Dstn Mrpl17 Tubb4b Slc22a12 Gclm Mrps25 Col4a5 Sesn1 Dusp7 Me1 Scn4a Gsr Tmt1a Nnt
Rdh16 Uqcrh Hsd11b2 Ephx1 Tff3 Mrps5 Krt7 Ndufa5 Aspa Txn1 Mrpl28 Comt Perp Abca2 Bckdk Adora3 Isoc2b C18h18orf32 Acsm2 Pgrmc1 Cox5a Msmo1 Ddc Hmga2 Ces1c
Slc22a18 Rpsa Rps19 Maf Rbp1 Dlat Dhrs3 Vps29 Ranbp1 Arf5 Slc25a10 Mpp1 Hspe1 Kgd4 Dcxr Hnmt Cela1 Itm2c Ssr2 Defb1 Ehd1 Acads Prlr Fibp Ggh
Nedd4 Rbm8a Sc5d Slc48a1 Tmem14c Pet100 Hnrnpm Slc25a3 Cltc Rexo2 Iah1 Lactb2 Katnbl1 Rab5if Gabarap Pon2 Nedd8 Serf2 Cfl1 Ethe1 Col6a3 Smim7 Fmo3 Clpx Rbbp7
Pdcd6ip Atp5f1d Ak3 Nid2 Zfp469 Casr Ankrd10 Gstt3 Rybp Ndufa3 Glb1 Dpp7 Cd63 Prdx1 Manba Msrb1 Abhd14b Tmem126a Atp5po Gclc Lsm10 Ppa1 Anp32a Atp6v1h Banf1
Snrpb Slc7a12 Hmgn1 Hoga1 Shmt2 Cycs Gatad1 Slc6a8 RGD1564906 Selenop Scoc Mpst RGD1565889 Ptpa Ctbp1 Dao Cltrn Eps8l2 Calb1 Dus1l Gldc Pccb Bex3 Espn Bkgd
Sparc Rab11b Psmd4 Rhcg Gk Gal Mgst1 Npc2 Wdr83os Nme2 Nrep Prmt2ip Acyp1 Xylb Ndrg1 Slc37a4 Cmpk1 Atp5pb Tmem205 Mxd4 Pabir1 Gdi2 Atp5mc1 Pacc1 Aadat
Galnt11 Ppp1r1a Idh3g Degs1 Cs Slc25a45 Bsg Mrps16 UGT1A6 Erlin1 Cox19 Afg1l Prpsap2 Dpys Ltbp4 Pnp Micos10 Anpep Phb2 PTHR1 Slc7a7 Tmem256 Agxt2 Mpc1 Lrpap1
Tmed2 Ndufb10 Tuba1b Cops9 Inmt Top3b Csrp1 Tmed10 Suclg1 Echs1 Prdx2 Dio1 Pdia3 Hao2 Akr7a3 Mrps7 Igsf11 Rack1 Nr2f6 Rps11 Btf3 Slc25a52
